Gene list: Dissection Super Nppa-Nppb Locus GSE146732 1
Species: Mus musculus
Database: Enrichr library RNAseq Automatic GEO Signatures Mouse
Study: GSE146732
Set type: genes differentially expressed between conditions of a GEO RNA-seq study

Up-regulated or higher (250):
Rps15a-ps5, Rps23, Frmd6, Cav3, Alas1, Igf1, D7Ertd443e, Ppm1b, Abat, Lpar1, Chrm2, Nfil3, Syne1, Aqp1, Nrp1, Strit1, Spon2, Enc1, Snta1, Epdr1, Hipk3, D630003M21Rik, Ptpn13, Garem1, Cyria,
Herc3, Parl, Cers6, Ankrd28, Itga9, Zfp960, Mxra8, Tril, Tfrc, Slc38a4, Glipr2, Zfp619, Csf2rb2, Clasp1, Crispld2, Mrpl40, Casq2, Myoz2, Slain2, Spsb4, Vcan, Rhoj, Cldn5, Errfi1, Ankrd23,
Fam20c, Ildr2, Usp46, Lars1, Ckap4, Larp1b, Cdkl5, Gm10097, Akap8l, Slc8a1, Nt5c2, Slc47a1, Amy1, Rorc, Lamc2, Gm10053, Ccn1, Osr1, Rtl8b, Prkdc, Cacna2d1, Adamts1, Plpp1, Edf1, Pde11a,
Col5a3, Serpine2, Myzap, Unc119b, Mitf, Cp, Mmp14, Ush1c, Nup37, Fbln2, Ppp1r14c, AU041133, Sacs, Popdc1, Gm38317, Tnik, Perp, Gramd1b, Vav3, Kif26b, Sgk1, Bambi, Crb2, Ctso, Malt1,
Serping1, Cdkn1a, Klf6, Fam220a, Gata6, Has2, Clmp, Hand2, Cxadr, Igf2bp2, Bmal1, Zfp992, Itgb6, Scara5, Ccdc69, Tsc22d3, Gm9794, Styxl2, Chm, Coq5, Krt18, Tprn, Rasl11a, Psd3, Slc41a3,
Dlg3, Ecm2, Slc39a8, Rras2, Ndufv2, Spry1, Ncoa1, Pkia, Tpt1, Socs3, Pdgfra, Kctd8, Srpk3, Dnajb1, Wfdc1, Grm1, Ppip5k2, Slc25a4, Thbs1, Cnn2, Lrrfip1, Ier3ip1, Slc25a36, Fam124b, Oxnad1,
Sulf2, Pi15, Ptpn4, Dcn, Col6a5, Psen2, Jun, Eea1, Tmem171, Clock, Dpy19l3, Rab31, Gfpt2, Atf3, Fosl2, Ptgds, Fbn1, Leo1, Rps11, Enpep, Gcdh, Gm7658, Fads6, Klf4, Art3,
Gm7293, Ddit4, Asxl3, Sar1b, Pnrc1, Traf3, Patj, Abi3bp, P3h2, Nrde2, Colq, Polq, Srrm4, Prss23, Rpl13a, Mst1r, Armh4, LHFP, Hs6st1, Sorbs2, C7, Mybpc2, Zfp462, Bdh1, Col4a5,
Rcan1, Ldlr, Slc38a1, Myot, Uqcrb, Klhdc8a, Trps1, Lrrcc1, Tent5a, Lysmd3, Irs1, Homer1, Gsn, S1pr1, Fbln1, Ankrd50, Antxr2, Ypel2, Serpinb6b, Ppp1r3c, Azin1, Eln, Zfp268, Ss18l2, Klf2,
Cc2d2a, Loxl1, Ar, Gja1, Sema5a, Slc6a4, Adamts15, Npas2, Asph, St3gal3, Ctsl, Kcnk2, Cdon, Tmem70, Cited4, Pdlim5, Ndufa11, Rps7-ps3, Orai2, Rhob, Gm37201, Cebpd, Btg2, Osbpl1a, Mmp2

Down-regulated or lower (250):
Tnfsf10, Gvin2, Tbxa2r, Anxa11, Dbp, Slc17a7, Erg, Hic1, Cipc, Sbk3, H1f3, Prr3, Pcdh1, Nudt18, Slc25a33, Tnfaip8, Anxa3, Trim14, Slc44a2, Ptp4a3, Ubr2, Narf, Scamp3, Wdr46, Ephx1,
Mycn, Tirap, Plk2, Mrtfb, Herpud1, Gprc5b, Fscn1, Smtnl2, Tagln2, Cav2, Per2, Plod3, Ptbp1, Plod1, Egflam, Kcnj2, Tspan4, Rnf213, Pnpla7, Aoc2, Fam114a2, Plxnd1, Csprs, Klhl33, Timp3,
Sh3bp5l, Hr, Arhgap31, Slc30a1, Ehd2, Cpeb1, Cav1, Phactr4, Klhl38, Jcad, Osgin1, Tcap, Rarg, Zfp217, Cyp2e1, Icam2, Igfbp3, Glul, Cyb5r3, Arhgdia, Slc6a17, Ly6c1, Septin9, Myct1, Scn4b,
Sez6l2, Nlrp5-ps, Myo9b, Rnf144b, Ptdss2, Tango2, Ppm1f, Ube2l3, Angptl2, Cyp4b1, Plcl1, Top2a, Ccnd1, Mef2d, AW822252, Kitl, Gm3411, Cygb, Gabarapl1, Nppb, Rcc2, Arhgef28, Ptch1, Alox12, Pear1,
Nppa, Tgtp2, Abcc5, Hdac4, Klhdc8b, Ier3, Ppp1r7, Dsg2, Itm2a, Osbpl5, Trim47, Eng, Per3, Ddit3, Wdr81, Nr1d2, Nr1d1, Mgll, Slc26a2, Flnb, Nfatc1, Adm, Kif14, Parm1, Lamb3,
Tll2, Camk2b, Trim54, Tcp11l2, Lrp3, Tef, Lifr, Prex2, Amd2, Ptgfr, Efhd2, Wbp1l, Abca6, Spta1, Notch4, Myo1e, Scaf11, Adpgk, Gm5537, Sox7, Rasip1, Gm4217, Usp2, Mcm6, H1f4,
Serpine1, Lima1, Mafg, Sp100, Ahnak, Cd274, Ackr4, Gtf2ird2, Gm15725, Ripor1, Syde1, C1qtnf9, Plau, Dock6, Ifit2, Eef2k, Hivep2, Tnxb, Rnf207, Ifi203, Abl1, Ly6e, Ppargc1a, Mamstr, Shroom4,
Tmod3, 9930111J21Rik2, Rora, Frmd4b, Agrn, Lonrf1, Lrrc8c, Dusp18, AIM1, Clcn1, Adgrl1, Podxl, Khnyn, Cry2, Gbp5, Oas2, Hlf, Ca7, Irgm2, Niban2, Shld1, Smad7, E2f7, Bhlhe41, Jak1,
Pald1, Scn4a, Txnip, Pik3ip1, Irx2, Myadm, Nrp2, Wipf3, Rhobtb1, Atxn1, Ankrd12, Rgma, Robo4, Zbtb14, 2510039O18Rik, Dennd6a, Ciart, Gvin1, Rgs3, Cxcl12, Fibin, Tkt, Dpysl2, Ly6a, Cenpf,
Lims2, Dmxl2, Myh9, Max, St3gal2, Ulk1, Bcl7a, Alpk1, Fnip1, Dhrs3, Prag1, Slc12a4, Mthfd1l, Por, Arhgap11a, Cys1, Kit, Dhx9, Vsir, Hmcn2, Nol6, Klhdc3, Gstt2, Nipal1, C2cd3
